# LJP007 MCF7 24H-vandetanib-0.12

Organism: Homo sapiens
Source: Enrichr library LINCS L1000 Chem Pert
Set type: genes differentially expressed after treatment with a drug or compound
Resource: https://clue.io/

Up-regulated or higher (37):
- ACKR3 (atypical chemokine receptor 3)
- AKR1C1 (aldo-keto reductase family 1 member C1)
- AKR1C2 (aldo-keto reductase family 1 member C2)
- AKR1C3 (aldo-keto reductase family 1 member C3)
- APOA1 (apolipoprotein A1)
- AZGP1 (alpha-2-glycoprotein 1, zinc-binding)
- CASP10 (caspase 10)
- CCND2 (cyclin D2)
- CFB (complement factor B)
- COL15A1 (collagen type XV alpha 1 chain)
- COMP (cartilage oligomeric matrix protein)
- DACH1 (dachshund family transcription factor 1)
- DKK3 (dickkopf Wnt signaling pathway inhibitor 3)
- ENC1 (ectodermal-neural cortex 1)
- FILIP1L (filamin A interacting protein 1 like)
- FOLR1 (folate receptor alpha)
- GABRE (gamma-aminobutyric acid type A receptor subunit epsilon)
- HSPA6 (heat shock protein family A (Hsp70) member 6)
- IGFBP7 (insulin like growth factor binding protein 7)
- IPO13 (importin 13)
- MFAP5 (microfibril associated protein 5)
- MGP (matrix Gla protein)
- MMP1 (matrix metallopeptidase 1)
- MMP2 (matrix metallopeptidase 2)
- MSLN (mesothelin)
- MTMR11 (myotubularin related protein 11)
- MTSS1 (MTSS I-BAR domain containing 1)
- MXRA5 (matrix remodeling associated 5)
- NEFL (neurofilament light chain)
- PCSK5 (proprotein convertase subtilisin/kexin type 5)
- PLA2G2A (phospholipase A2 group IIA)
- RARRES1 (retinoic acid receptor responder 1)
- REG1A (regenerating family member 1 alpha)
- TBC1D31 (TBC1 domain family member 31)
- TNFSF10 (TNF superfamily member 10)
- WT1 (WT1 transcription factor)
- ZNF318 (zinc finger protein 318)

Down-regulated or lower (34):
CLU, CD59, CADM1, ITPR2, KRAS, MREG, MB, GPM6B, PLPP2, CTSC, MT1F, RTN2, TFF3, FABP5, ENPP2, JCHAIN, SFTPB, WDR1, CITED2, RCAN1, TUSC3, SUCLG2, DDX17, ARHGEF6, SLC7A11,
AK1, APP, LTF, MRPS2, CLDN7, COBL, PSAP, IFITM3, SRPX
